Gene set: BD-26-EO58_0.1uM
Species: Homo sapiens
Database: Harmonizome dataset NIBR DRUG-seq U2OS MoA Box Gene Expression Profiles
Description: Dose=0.1uM, Norharman, Indoleamine 2,3-dioxygenase Inhibitors;MAO-B Inhibitors targeting IDO1, MAOB (Novartis, 64961)
Link: https://pubchem.ncbi.nlm.nih.gov/compound/64961
Set type: drug perturbation
Association: gene-drug perturbation associations by differential expression of gene following drug perturbation
Measurement: gene expression by RNA-seq

Increased expression (47):
- UBC (ubiquitin C)
- RPS29 (ribosomal protein S29)
- MRPL14 (mitochondrial ribosomal protein L14)
- RPS21 (ribosomal protein S21)
- TIMP1 (TIMP metallopeptidase inhibitor 1)
- TUBA3C (tubulin alpha 3c)
- UBB (ubiquitin B)
- RPLP2 (ribosomal protein lateral stalk subunit P2)
- FAU (FAU ubiquitin like and ribosomal protein S30 fusion)
- RPL38 (ribosomal protein L38)
- VPS28 (VPS28 subunit of ESCRT-I)
- ROMO1 (reactive oxygen species modulator 1)
- RPL18 (ribosomal protein L18)
- RPL37A (ribosomal protein L37a)
- NAA38 (N-alpha-acetyltransferase 38, NatC auxiliary subunit)
- TUBA1B (tubulin alpha 1b)
- RPL31 (ribosomal protein L31)
- RPLP1 (ribosomal protein lateral stalk subunit P1)
- PHGDH (phosphoglycerate dehydrogenase)
- PSMC3 (proteasome 26S subunit, ATPase 3)
- NDUFA11 (NADH:ubiquinone oxidoreductase subunit A11)
- NDUFB9 (NADH:ubiquinone oxidoreductase subunit B9)
- UQCR11 (ubiquinol-cytochrome c reductase, complex III subunit XI)
- SCAND1 (SCAN domain containing 1)
- RPS16 (ribosomal protein S16)
- ATOX1 (antioxidant 1 copper chaperone)
- GSTP1 (glutathione S-transferase pi 1)
- RPL27 (ribosomal protein L27)
- BLVRB (biliverdin reductase B)
- EIF4E2 (eukaryotic translation initiation factor 4E family member 2)
- SSR4 (signal sequence receptor subunit 4)
- LSM7 (LSM7 homolog, U6 small nuclear RNA and mRNA degradation associated)
- LOC112694756 (uncharaterized LOC112694756)
- CCNI (cyclin I)
- PAFAH1B3 (platelet activating factor acetylhydrolase 1b catalytic subunit 3)
- UQCC3 (ubiquinol-cytochrome c reductase complex assembly factor 3)
- ELOB (elongin B)
- MVP (major vault protein)
- GAPDH (glyceraldehyde-3-phosphate dehydrogenase)
- RPS14 (ribosomal protein S14)
- COX6B1 (cytochrome c oxidase subunit 6B1)
- RPL34 (ribosomal protein L34)
- ATP5MF (ATP synthase membrane subunit f)
- UFD1 (ubiquitin recognition factor in ER associated degradation 1)
- RPS10 (ribosomal protein S10)
- HSPB1 (heat shock protein family B (small) member 1)
- PSMB6 (proteasome 20S subunit beta 6)

Decreased expression (3):
- MCM3 (minichromosome maintenance complex component 3)
- EIF4B (eukaryotic translation initiation factor 4B)
- RBMS2 (RNA binding motif single stranded interacting protein 2)
